LMBR1
Homo sapiens, Harmonizome dataset LINCS L1000 CMAP CRISPR Knockout Consensus Signatures

limb development membrane protein 1. This gene encodes a member of the LMBR1-like membrane protein family. Another member of this protein family has been shown to be a lipocalin transmembrane receptor. A highly conserved, cis-acting regulatory module for the sonic hedgehog gene is located within an intron of this gene. Consequently, disruption of this genic region can alter sonic hedgehog expression and affect limb patterning, but it is not known if this gene functions directly in limb development. Mutations and chromosomal deletions and rearrangements in this genic region are associated with acheiropody and preaxial polydactyly, which likely result from altered sonic hedgehog expression. [provided by RefSeq, Jul 2008] (NCBI Entrez Gene Database, 64327)

Link: https://ncbi.nlm.nih.gov/gene/64327
Set type: gene perturbation
Association: gene-gene associations by differential expression of gene A following perturbation of gene B
Measurement: gene expression by L1000 assay

Increased expression (250):
IMPA2, NUSAP1, SSBP2, PRPF4, SLC3A1, OLFM1, CCNF, MCM5, FOXM1, KIF20A, CIT, AKR7A2, CHI3L1, INSIG1, ANPEP, PSMD4, PDZK1, PRDX2, FASN, SLC37A4, HOXC10, ENPEP, RAPSN, FGFR3, HMGB3,
SHOX2, POLE2, TIMM22, TUBB4B, ZBTB18, COPS7A, TPI1, SLC2A4RG, TMSB15A, HMGN5, NEIL3, TRMT5, IGFBP4, NUDT11, ANP32E, BCHE, PRODH, APMAP, IGFBP1, COL1A2, GSTA4, HAL, TK1, SLC47A1, RXRA,
LIG1, COL3A1, HSDL2, TSPAN12, SLC2A2, NRGN, SKP2, IFITM2, PRC1, NANOG, SUV39H1, BIRC5, GTSE1, PKM, AP2S1, DCXR, RRAGA, FMO3, TMEM38B, RPA3, TMA16, LRIG1, LRRC17, LY6E, AKAP7,
RP2, HMGN2, ARHGAP11A, TNC, NES, RMI1, ICMT, IDH2, CD81, PLK1, KANK2, DTWD1, SEMA4C, TEX30, FAM234B, HDAC6, GRAMD1C, HELLS, NETO2, H2AX, SALL1, NSD2, SUB1, ENO1, DNMT3B,
OIP5, LMNB1, ELOVL5, TNFAIP6, SNRPA, EMP3, KRT2, SLC25A15, TBCD, HMGB2, KIF18B, ARHGAP19, DEGS1, NOTCH3, BHMT2, FBP1, TAF5, NT5DC2, JAG2, HADHA, CHST7, NUCKS1, SOCS5, SFTPB, ABCC4,
HMGB1, CDT1, CXCL14, FHOD1, PFKL, PCNX4, TMT1A, TOP2A, CDC42EP4, KRT1, NMU, TARDBP, CDC7, NTS, TMX1, DBF4, ENO2, NEK2, CTBP1, BNIP3, TEAD4, LCE2B, BRD3OS, GBA1LP, ALDH4A1,
CEP43, DHFR, GRAMD4, NDUFB6, SPC25, ARG1, TRIB2, RAB20, FAM149A, SORBS3, WDHD1, CA12, GSTA1, MCM6, GGCT, NCAPD3, ASF1B, RPA1, DLGAP5, GLDC, KIAA0232, DMD, LORICRIN, FBL, BHMT,
FADS1, GINS1, LPCAT1, PLCB3, UBA1, CR2, ZFP36L1, KIF4A, FKTN, AKR1B1, CSK, SLC38A4, ADGRF5, SAMSN1, RAD51AP1, VCAM1, HMG20B, F12, AQP9, G6PC1, PTPN3, FBXO3, PDS5B, PRKCSH, NUCB1,
THOC6, CHEK2, TROAP, UPB1, EFHC2, NQO2, ASMTL, SPAG5, PCGF2, DDAH1, MPHOSPH9, FTO, NOTCH2NLA, CD320, LGR4, CRLF1, FEN1, FAM3C, TACC3, MCM2, PIMREG, TUBGCP3, DSC1, SHCBP1, CDC25B,
LTA4H, GINS2, HOPX, DAPK1, OGFOD3, ELOVL2, NHLRC2, CDC20, RPS4Y1, PLCH1, PMF1, HABP2, KIF15, PCLAF, AKT1, CYP1B1, C1orf174, ANXA6, RBM14, NOTCH2, DGKZ, RTN1, CYP4F3, SPON2, ISYNA1

Decreased expression (248):
S100P, CRYAB, CEACAM6, HSPA1A, CDKN1A, FABP4, ANXA1, TM4SF1, IFI27, CXCL8, HMOX1, GCNT3, CEACAM1, COG7, ATF3, DHRS2, GPRC5A, H2AC6, RRS1, AKAP12, FHL1, ID3, KRT7, POLR2D, CEMIP,
PERP, EIF5A, CHGB, ID1, HSPH1, GSN, ANXA3, NEBL, CCN2, CFD, FOSB, TPD52L1, CALB1, KYNU, SLC12A2, MAL, H2BC12, TSPAN1, FXYD3, NCAM1, DNAJC12, CEACAM5, PLA2G2A, SLC38A1, H2BC5,
MAP7, ABAT, PPARG, RHOBTB3, ESRP1, PALLD, PEG10, EIF2S3, COL15A1, ZBED2, PCDH9, PMAIP1, SPRR3, HSPA6, CST1, TENT5A, TFF1, SLPI, OPTN, KLF5, SEMA3B, FHL2, FN1, TSPAN8, KLK10,
RND3, AKR1C2, PSCA, BMP4, TFPI2, TIPARP, BHLHE41, POLDIP2, SLC6A14, SAT1, ZNF652, MT1X, F3, MAGEA3, MAP1LC3B, KRT81, ETHE1, CSGALNACT1, TGFBR2, CXCL5, PEG3, MIR22HG, LXN, FILIP1L, MGP,
KPNA4, TCN1, HSPD1, CPE, ZNF91, EGR1, RCAN1, RELB, PTP4A1, PRNP, SERPINB5, DCN, NFATC3, GLOD4, EIF5, ELL2, GPNMB, HACD1, GPX2, ACTG2, ACTA2, ECM1, DKK1, INHBA, CREB3L2,
KLHL24, LCN2, MFSD1, PRSS23, SGCE, CLDN7, BEX4, FSTL3, TNFRSF12A, FMOD, SPOCK1, ATP10B, PPP1R15A, FGF13, LMCD1, RIPK2, MXRA5, MARCKS, EMP1, RBM34, ATP6V1D, MT1G, COG5, RTCA, ISG20,
RARRES1, AKR1B10, H2BC21, FERMT1, ARHGEF3, HMGCS2, AGR2, BCAS1, RRAGC, CEACAM7, LBH, DKK3, MMP12, AKIRIN1, RNF125, SAMD9, PMEPA1, BIK, KLF6, HSPE1, LIMK2, UBE2H, ACP1, RASA4, RBMS1,
TMPRSS2, PRSS21, CTTN, MYRF, RIOK3, LPIN1, ITIH5, DSC2, FABP5, IRS2, IFNGR1, PHLDA1, SERPINB8, LAMC2, DNAJC6, IL6ST, ABLIM1, SERPINB2, AREG, DHRS9, AZGP1, GOLGA8A, NRCAM, ALDH1A1, PAN2,
NPIPB3, CTSZ, DNAJB2, CXCL13, CTSS, ASNS, MMP7, ZKSCAN1, PIGP, CCNA2, GNAI1, GASK1B, TRIM29, TNNC1, DDIT3, AGPS, SNAI2, NEDD9, ITGA6, MX1, MAN1A1, HACD2, ZNF430, DLST, LEPROT,
TNFAIP3, ORMDL2, SORBS1, EPHA2, SERINC1, KRT19, CLTB, TP53I3, KLK11, ROBO1, IFRD1, KRT14, OSBPL2, CHAC1, ERAP2, C1S, GDPD3, MRPL18, CDR2, GALNT7, MITF, ACTA1, MVP
